# CRCGN011_HEPG2_24H:C09

Organism: Homo sapiens
Source: Harmonizome dataset Carcinogenome Chemical Perturbation Carcinogenicity Signatures
Set type: small molecule perturbation
Association: gene-small molecule perturbation associations by differential expression of gene following small molecule perturbation
Measurement: gene expression by L1000 assay

caprolactam 10.0 um perturbation at 24 h in HEPG2 (Carcinogenome)

Increased expression (17):
NOTCH1 STIMATE INPP4B HERC6 CDPF1 EPHB2 ABHD6 CYCS CHN1 RAB31 ZNF589 HOOK2 NVL SHC1 SDHAF3 POLE2 MRPL4

Decreased expression (16):
- CCNB2 (cyclin B2)
- GNAS (GNAS complex locus)
- ZW10 (zw10 kinetochore protein)
- PCNA (proliferating cell nuclear antigen)
- CASP7 (caspase 7)
- DNAJA3 (DnaJ heat shock protein family (Hsp40) member A3)
- MAP4K4 (mitogen-activated protein kinase kinase kinase kinase 4)
- ERBB2 (erb-b2 receptor tyrosine kinase 2)
- OXA1L (OXA1L mitochondrial inner membrane insertase)
- HEATR1 (HEAT repeat containing 1)
- ITPKC (inositol-trisphosphate 3-kinase C)
- CRIP2 (cysteine rich protein 2)
- EIF5 (eukaryotic translation initiation factor 5)
- FAT1 (FAT atypical cadherin 1)
- PCBP3 (poly(rC) binding protein 3)
- BTK (Bruton tyrosine kinase)
